Organism: Homo sapiens
Source: Enrichr library LINCS L1000 Chem Pert
Set type: genes differentially expressed after treatment with a drug or compound
Resource: https://clue.io/

Up-regulated or higher (4):
- ASCL1 (achaete-scute family bHLH transcription factor 1)
- CRIP1 (cysteine rich protein 1)
- RAB11FIP1 (RAB11 family interacting protein 1)
- TUBB2A (tubulin beta 2A class IIa)

Down-regulated or lower (6):
RGS2, S100A9, KRT18, S100A12, BCL2A1, CXCL1

Gene set: LJP007 A549 24H-ibrutinib-0.37
